# Genomewide Growth Hormone-Treated Podocytes GSE140308 1

Organism: Homo sapiens
Source: Enrichr library RNAseq Automatic GEO Signatures Human
Set type: genes differentially expressed between conditions of a GEO RNA-seq study

Up-regulated or higher (250):
AC002398.9, AC004057.1, AC007192.4, AC109486.1, AC110615.1, AC129492.1, AC244489.1, ACKR3, AL356053.1, AMH, AMIGO3, ANKRD12, ANKRD13D, ANKRD36, ANKRD36B, ANKRD36C, ANKS3, ANTKMT, ATAD3B, ATF3, ATF4, B3GNT7, B4GALNT4, BAIAP2L2, BCL2A1,
BCO2, C15orf62, C20orf96, CA5BP1, CAMK2B, CATSPERQ, CCDC102B, CCDC148, CCDC159, CCL2, CCN1, CCN2, CEMP1, CENPV, CFAP54, CGB1, CGB5, CH17-258A22.4, CHST1, CITED2, CITED4, CLCF1, CLDN10, CLDN14, COMMD1,
COMMD3-BMI1, COMTD1, COPZ2, CORO6, COX6C, CPAP, CSRNP1, CTD-2105E13.6, CTD-2192J16.22, CTD-2369P2.12, CXCL1, CXCL14, CXCL2, CXCL3, CXCL8, CYP2D8P, CYP2E1, DMKN, DNASE1L3, DUSP1, DUSP2, DUSP4, DUSP5, DUSP6, EDN1,
EFCAB8, EGR1, EGR2, EGR3, EID3, ENOX1, FABP2, FADS6, FAM133B, FAM156B, FAM43A, FAM86DP, FBXL6, FGF13, FGF18, FGFBP1, FKBP11, FKBP6, FO538757.1, FOS, FOSB, FOSL1, FOXD1, FOXH1, GCKR,
GDNF, GLI4, GP6, GPR132, GPR3, GPR34, GSTM4, HAGHL, HES1, HES4, HMCN2, HMGB1P5, HSBP1L1, IDUA, IER2, IER3, IFI27L1, IGFBP2, IGHVII-30-43, IL11, IL6, IQCN, ITIH4, JUND, KCNAB3,
KCNG4, KLF2, KLF4, KLF6, KRT10, KRTAP2-3, LARP7, LAT, LENG1, LHB, LLNLF-173C4.2, LOC102724594, LRRC75B, LSM7, LY6G5B, LYSET, MAFF, MATN4, MICOS10, MIIP, MRPL20, MRPL53, MRPL54, MST1L, MSX1,
MTMR9LP, MUC5B, MYC, NANOS1, NBPF8, NEK8, NICOL1, NKAIN4, NOG, NPAS1, NPIPA5, NPIPA7, NPIPA8, NR4A1, NSRP1, NSUN5P2, NT5DC2, NUDT8, PAM16, PAQR9, PHACTR3, PIGBOS1, PIM1, PLEKHH3, PLK3,
PODNL1, POU2F2, PPP1R15A, PPP2R3B, PRELID3A, PRSS53, PSMC1P1, PTGER4, PTHLH, RAET1L, RASD1, RBBP6, RGPD1, RHBDL1, RHEBP1, RHPN1, RILP, RNFT2, RP11-231C14.4, RP11-313J2.1, RP11-330H6.5, RP11-341D18.5, RP11-347C12.1, RP11-437B10.1, RP11-468E2.2,
RP11-505K9.4, RP11-561B11.2, RP11-586D19.1, RP11-72M10.4, RP11-949J7.8, RP13-104F24.1, RP4-669L17.8, RP9P, RPL23AP21, RPLP0P2, RRAD, RYR3, SCX, SGK1, SKAP1, SLC25A27, SLC9A4, SMAD7, SMIM11, SNRPA1, SOX17, SPRY2, STAC3, STAG3L4, SULT1A2,
SVBP, TAF10, TCIM, TLCD3B, TM4SF1, TMEM158, TMEM265, TNF, TNFRSF12A, TOE1, TPGS1, TRIB1, TRIM46, TTC16, TXN, UBALD2, ULK4P1, UQCC4, VIL1, WDR83OS, YJU2, YRDC, ZACN, ZC3H12A, ZMAT5

Down-regulated or lower (250):
ABCA1, ABCA12, AC006538.4, AC009133.22, AC010547.9, AC013264.1, AC068533.7, ACSM1, ADCY9, AHNAK, AHNAK2, AIRIM, AKAP5, AL022067.1, AL034550.1, AL513122.2, ALG10, AMER1, ANK1, APAF1, APOLD1, ARHGEF34P, ASH1L, ATP5MF-PTCD1, BLTP2,
BLTP3A, BP-21264C1.1, BTBD8, BTG2, C10orf95, C1orf74, C2orf42, C5, CCDC110, CCDC185, CD302, CD96, CDYL2, CELSR1, CELSR2, CEP164P1, CH17-431G21.1, CIITA, CLK1, CLK4, CMTR2, COL5A1, CREBBP, CRYBG3, CSRNP3,
DAPK1, DDIT4, DENND4A, DIRAS2, DIXDC1, DMRTA1, DNMBP, DOCK11, DOP1A, DSC3, DSTNP1, DUSP16, DYNC1H1, EHF, EPB41L5, EPHA5, EPPK1, ERBB3, ETFBKMT, ETV3, FAM117B, FAM135A, FAM13C, FASN, FAT1,
FAT2, FAT4, FBN1, FBN2, FBXL18, FBXO45, FCHSD2, FLG, FLNA, FLNB, FLNC, FRAS1, GLI2, GPRASP3, GRIP1, GTF2A1, GUCY1B1, H2BC6, H3-7, HECTD4, HERC3, HMCN1, HOXA6, HSPG2, HUWE1,
IFIH1, IGF2R, IGIP, JAK2, JMJD1C, JRK, KBTBD6, KBTBD7, KIF26B, KLHL15, KLHL28, KLHL3, KMT2D, KRABD2, LAMA3, LDLRAD1, LRP1, LRRC37A17P, LSM12P1, LYSMD3, MAML1, MAP1A, MARF1, MECOM, MEGF8,
MEX3B, MIER3, MTOR, MYH9, NAPEPLD, NBEA, NOS1AP, NOTCH1, OAS3, OASL, OR2C3, PALM2AKAP2, PAQR3, PCDHGA2, PCDHGA3, PCDHGA4, PCDHGB1, PCDHGB3, PCDHGB5, PCDHGC4, PDPK2P, PEAK1, PFN1P2, PIKFYVE, PLEC,
PLEKHA8, PPL, PPP1R10, PRDM10, PRKDC, PRRC2B, PRUNE2, PVRIG, RASSF9, RBM14-RBM4, RBM43, RFTN2, RGPD5, RGPD8, RIC1, RNASEL, RNF150, RNPC3, RP11-1023L17.1, RP11-15H20.8, RP11-262H14.5, RP11-335G20.7, RP11-407N17.3, RP11-449H3.3, RP11-544M22.13,
RP11-729L2.2, S1PR3, SCAND3, SERINC5, SESN3, SHPRH, SHROOM2, SHROOM4, SIX4, SLC23A2, SLC38A4, SMG1, SMG1P1, SMIM11B, SNAI1, SNX29, STAG3, SYNE1, TAF5, TANC1, TCAF1P1, TERT, TET2, TLCD4-RWDD3, TLN1,
TMED7-TICAM2, TMTC2, TNRC6C, TNS3, TOB2, TRANK1, TRAPPC10, TRMT1L, TRRAP, TSSK5P, TUB, TXNIP, UBN1, UBN2, USF3, USP32, VCAN, VPS13D, WASH5P, WDCP, WDFY3, WDR81, ZBED6, ZBTB18, ZBTB33,
ZBTB34, ZBTB4, ZFYVE26, ZKSCAN4, ZMIZ1, ZMYM4, ZNF137P, ZNF317, ZNF322, ZNF407, ZNF417, ZNF436, ZNF449, ZNF469, ZNF470, ZNF550, ZNF555, ZNF616, ZNF646, ZNF699, ZNF805, ZNF836, ZNF92, ZNRF3, ZSCAN29

Study: GSE140308
